Organism: Homo sapiens
Source: Enrichr library RNAseq Automatic GEO Signatures Human
Set type: genes differentially expressed between conditions of a GEO RNA-seq study

Up-regulated or higher (250):
SLC35E2A, SNAPC4, PKD1P6, L1CAM, CCDC57, RXFP2, NEO1, PHETA1, DIDO1, NSMF, CCND1, EP300, CLEC16A, CEP131, LMF2, PCNT, KMT2A, CPT1B, ZZEF1, PTPRS, GIPC1, PCNX3, CDK10, PLEKHA6, ZNF324,
ARID1A, MRTFA, EHMT2, FBXL19, CADM4, UNC13A, JUN, ALMS1P1, ZNF219, WDR62, ABCB8, HERC1, PPP1R16A, TNRC6B, HIC1, FLYWCH1, ARHGAP39, CEP164, ZMIZ2, SCRIB, UBN1, FAM193B, MYO9B, TRO, SBF1,
DIP2A, RECQL4, SMCR8, NCAM1, MROH1, TIAM1, GNMT, TRAPPC14, ST3GAL2, RAI1, DCHS1, PTPRN, MYH9, TROAP, GALNT2, PDZD4, TNFRSF10B, CBX2, KIF5A, ZNF792, SPRY4, NACAD, SERINC5, RP5-1187M17.10, TONSL,
CLCN6, AP5Z1, DNAH10OS, CROCCP2, TRRAP, SETD1A, RAB4B-EGLN2, PRRT4, WDR81, ATP8B2, PHF1, TCAF1P1, TELO2, EP400, GOLGA3, ZNF778, RP4-583P15.15, CELF3, ADGRG1, RP11-1212A22.1, GRAMD4, SGK1, DISP2, CPSF1, SEMA4B,
KLC2, SEC16A, PKD1P1, CEP250, CELSR2, ZNF516, C21orf58, ANKRD9, CREBBP, HECTD4, PCDHB14, DMWD, LRRC14, KMT2C, YJU2B, GPC2, CELSR3, MIB2, TPD52L2, HERC2, UBE2QL1, IRS2, SLC35E2B, PHF2, MAP1A,
NOL4L, SCRT1, TPPP, BSN, BEND3P3, NECTIN1, WDR37, EXOSC6, MTCL3, H1-2, CHPF2, KIAA1549, POMT1, PLXNB1, KMT2D, CCDC142, PKD1, IGSF9, MYH3, RP11-231C14.4, RP11-449H3.3, SEC14L1, CLN8, APC2, ANKHD1-EIF4EBP3,
GBA1LP, H2BC5, MTCL2, SH3GL1, NEURL4, ARRDC1, INPPL1, ISLR2, AL589743.1, TOP3B, MVB12B, SORT1, HDAC4, FEV, PIGQ, ARHGAP33, MCF2L, TUBGCP6, PPP2R3B, TTYH3, DOT1L, PLEKHG2, ZC3H4, PI4KAP1, GAN,
CASTOR3P, SYDE1, TTBK1, TAOK2, SLC4A2, MAPK8IP3, PPP6R2, MAPKBP1, CTB-133G6.1, ZNF618, STX1B, SPDYE10, TMEM151B, TMEM132A, ANAPC2, UNKL, CASKIN2, ANKFY1, H2BC18, PRKCA, PNKP, LMTK3, TIGD5, NLGN2, FBXO41,
ADGRL1, CLIP1, H4C14, MLLT6, ZNF286B, KIF21B, EHMT1, PLXNB2, GMIP, SETD1B, C6orf47, OPRD1, STAG3, KIF26A, PRPF40B, ASIC1, WSB2, IER2, INHBA, MORN1, SBNO2, KIAA0513, MDN1, KCNC1, GMPPB,
RHPN1, GATA2, ZNF512B, ZIC1, ATP13A1, KLHL17, HCFC1, ZNF316, TIMM17B, BLK, CBFA2T2, INSL6, FAM167A, CHST12, CCDC188, PHF12, SZT2, ZNF865, TEPSIN, LRP5L, SPTBN1, CHKB, CLSTN1, CLSTN3, ACAP3

Down-regulated or lower (250):
ABCD2, ACADL, ACTA2, ACTR6, ADORA1, AIMP1, AK4, ALDH1L2, ANGPT1, ARHGAP29, ARL4A, BBIP1, BET1, BFSP1, BLOC1S5, BMPR1B, BOLA3, BORA, BRIX1, BST2, BTF3L4, C3orf80, C5orf46, CACNB4, CAMKMT,
CCBE1, CCDC25, CCDC50, CDC73, CDK1, CEBPZOS, CEP15, CEP57L1, CETN2, CETN3, CIBAR1, CNIH1, CNTLN, COMMD10, COPS2, CPLX3, CRIPT, CSRP1, CT55, CTC-360G5.8, CTD-2278I10.6, DARS1, DBT, DCN, DGKB,
DIPK1A, DPH6, DR1, DSTN, DUSP9, EGLN3, EIF4E3, ELAVL2, ELMOD2, ENDOU, EPDR1, ERBB4, EYA1, F8, FABP5, FAIM, FAM47E-STBD1, FERMT2, FGF1, FGFBP2, FGL1, FKBP7, FRMD6, FRZB, FST,
G0S2, GAS2, GATM, GCFC2, GJA1, GLIS1, GNPDA2, GNPNAT1, GPR27, GPR85, GPX7, GRIP1, GSTM4, GUCY1B1, HMG20A, HMGB1P5, HMMR, HNMT, HOGA1, HOXC4, HOXD10, HOXD8, HPS3, HS3ST5, HSD17B12,
HSPB7, IFITM2, IGFBP7, IMPACT, ISOC1, JAZF1, KCNIP4, LARP1B, LDB2, LEPR, LGALSL, LHFPL3, LNX1, LRRC8C, LSM5, LYPD6, LYPLA1, LYPLAL1, MAGOHB, MAT1A, MEIOB, METTL5, MGP, MLLT3, MND1,
MNS1, MPHOSPH6, MRAP2, MRPL42, MRPS10, MSANTD3-TMEFF1, MXI1, MYOF, NBN, NCAM2, NDUFA5, NEUROG2, NOC3L, NT5DC1, NTRK2, NUDT4, NXT2, OGFRL1, OMG, OPN3, OTUD6B, P4HA1, PAK6, PAPPA2, PAQR3,
PARP12, PCLAF, PDCD4, PDE5A, PDK1, PGM3, PIWIL1, PLS1, PLS3, PM20D2, PNPO, POLR3G, POT1, PPIL1, PPP1R3C, PRDX3, PRELID2, PRMT3, PROCR, PRPF40A, PRTFDC1, PSG5, PTPRR, RAB27B, RAB31,
RAD51AP1, RAP1A, RARB, RBIS, RERG, RGS10, RGS2, RGS4, RGS5, RMDN1, RMDN2, RNASEH2B, RNF2, RPF2, RPL17-C18orf32, RPS6KA6, RSL24D1, SBDS, SCN7A, SELENOF, SEMA3E, SERPINF1, SLC44A3, SLC6A15, SLCO4C1,
SMIM30, SNAPC1, SNCA, SNRPE, SNX4, SPCS2, SPP1, SPRYD7, SSPN, ST6GALNAC5, STAMBPL1, STEAP1, STOM, SUCLG2, SYBU, TATDN1, TERF1, TFR2, TGDS, TGM2, TIMCC, TMCO1, TMED2, TMEM135, TMEM233,
TMEM26, TMEM64, TPD52, TRUB1, TSPAN13, TSPAN8, TUBE1, TUNAR, UBE2W, UBLCP1, UCHL5, UFL1, UGP2, UGT3A2, USH1C, USP14, VAMP4, VAMP7, VPS36, WIPF1, XTBD1, ZC2HC1A, ZCCHC10, ZNF677, ZRANB2

Gene set: Transcriptome Sh-Sy5Y Knockdown Circslc45A4 GSE124001 1
Study: GSE124001
